Cyclopentolate
Homo sapiens, Enrichr library LINCS L1000 Chem Pert Consensus Sigs

Set type: genes differentially expressed after treatment with a drug or compound
Resource: https://maayanlab.cloud/sigcom-lincs/#/Download

Up-regulated or higher (244):
PLN, RCN1, ATP6V1D, PNMA2, FAM111A, KIF14, RASSF4, PIPOX, SLC27A2, TYRP1, SYNJ2BP, RAD51AP1, TMED3, ID4, LOX, TMEM255A, EMP2, ACAT2, SPC25, ISOC1, NPIPB3, TOB1, SORBS1, NOSIP, CYP51A1,
XYLT1, WWTR1, TFRC, PRKCA, SNRPD1, DKK1, PXMP2, PDZD2, PAEP, OLFM1, PRL, LYPD1, CLEC5A, BTK, EHD3, ERAP2, DPM3, GRAMD1C, ARG1, TAL1, DKK4, KCNMA1, DSC1, QPCT, GADD45GIP1,
TSPAN4, DHRS2, ACSL5, KIF20A, ADAM23, BCHE, EPCAM, LSM5, ADAM28, HOPX, TPSAB1, KRAS, SPAG5, SHCBP1, CAP2, ME1, MTCL1, SNRPA1, ASAP2, IL6R, RBP1, NRN1, PRKD1, ABCC4, TCTA,
CYP3A5, ARAP3, CDCA3, WIF1, NPTX2, ALDH1L1, SLC4A4, PLLP, ZNF160, FGFR3, PIR, CIT, ACOT9, GMPR, TSPAN8, CACYBP, CENPM, RBM34, RDH11, PCK1, SRPK1, DLK1, ITGAE, GNG11, MLF1,
NRIP3, ADAMDEC1, MPPED2, NCAPG, PLS3, FDPS, LYZ, BEX1, FGFR4, HLA-DQB1, IL7R, KIF5B, SORL1, KRT2, TBC1D4, TIMP4, S100P, SRPX, SLC24A3, FBXO21, DIRAS3, NUPR1, TEX10, SLC22A4, PRKCZ,
REEP1, UQCR10, CHL1, POLR2F, MARCKSL1, THBS4, ADGRG2, CCNB2, RPS4Y1, DOK5, PSPH, NDRG1, PPP1R3C, HMGCS1, CXCL9, DZIP1, MATN2, MAMLD1, DFFB, MT1M, BDNF, CDC45, DDAH1, CD2, OGG1,
UST, ITM2A, PMM1, RNASET2, APOBEC3B, NR2F2, CDH2, HS3ST1, BEX3, COL2A1, DYNLRB1, WT1, HSD17B11, DNAJB1, HTRA1, KANK1, IFRD2, POLR2I, PLOD2, CYP4B1, FKBP4, PPP2R5E, MSLN, CSRP1, EIF1AY,
HPGDS, C7, ARHGAP29, KIT, ADGRG6, MGAM, LRRC49, KRT10, STAR, SCML1, LZTFL1, LRRC15, SLC35F2, CCN1, NSG1, ALDH5A1, BIRC5, TMEM158, PLK1, RGS13, NOTCH2NLA, RASGRP2, CNN3, ABCC3, SMS,
SPRY2, EPS8, KLHDC10, AK1, ADGRA3, TPSB2, BAD, MICAL2, CETN2, COTL1, PVALB, BPHL, SUSD5, ABCD3, DDT, TMEM14B, HSPB8, KIF23, GAP43, SPAG16, PLP1, E2F2, TMEM100, FCGBP, PLPPR4,
MECOM, TRAPPC3, COL6A3, MELK, SYBU, SYNE1, ETF1, TSPO, ARFGAP2, SLC26A2, CYBB, GRWD1, LPL, TLR4, GPM6A, MNS1, SLC44A4, DES, PIN1

Down-regulated or lower (246):
ABCA5, ACKR3, ADA2, ADAMTS5, ADCY1, ADM, AFF1, AGA, AKAP1, AKR1B10, AKR1C1, AKR1C2, AKR1C3, ALDH1A2, AMIGO2, ANKRD12, ANO1, ANPEP, APOD, ARID1A, ARMCX2, ARMCX3, ARMCX6, ATP11B, BASP1,
BEX4, BPGM, BSG, BTG2, CA2, CAMK2N1, CASP10, CASP7, CAV1, CCL13, CCL22, CCNG2, CD209, CD53, CD70, CD74, CDC20, CDC25B, CDKN1A, CEACAM5, CFB, CH25H, CHD7, CLCA2, CLIC2,
CNOT4, COL4A5, COL6A1, CORO1C, CPB1, CRABP2, CREB3L2, CRK, CRYBG1, CTSK, CTSV, CXCL1, CXCL14, CXCL6, CXCL8, CYP1B1, CYTIP, DDIT4, DIMT1, DIPK1A, DNAJB9, DSG3, DUSP10, DUSP22, DUSP5,
ECM1, EFHD1, EGR2, EIF5B, ENOPH1, ENPP2, ENPP4, ENTPD1, FBLN2, FBXW7, FEZ1, FGB, FGFBP1, FKBP11, FRZB, FZD5, G6PD, GALNT7, GM2A, GNA15, GNAS, GOLGA8A, GOLM1, GPATCH8, GPC4,
GPR37, GRIA2, GSPT2, HBB, HBD, HMBOX1, HMG20B, HMGA1, HMOX1, HNMT, HOXB2, HOXB6, HSPA8, HTATIP2, IARS2, ID1, IER5, IFIT1, IFITM1, IFNGR1, IGFBP5, IGFBP6, IL1RN, INA, INPP4A,
INTS6, IPO13, IRF4, IRF7, IVNS1ABP, JAG1, JCHAIN, KLF13, KRT14, KRT16, KRT17, KRT6A, KRT6B, KYNU, LAMB3, LAMC2, LAMP3, LGALS1, LMBRD1, LUM, LYPD3, MAN1C1, MAN2A1, MAPK6, MCOLN1,
MID1IP1, MMP10, MRPS16, MSX1, MTA1, MX1, MXI1, MYO1D, MZB1, NCF2, NELFCD, NES, NRGN, NTRK2, OAS2, OLFML2A, PAK1, PBX3, PDE4A, PGAM1, PHF20, PIK3R1, PLAU, PNMA8A, PNOC,
PORCN, POU2AF1, PPA1, PPIC, PSD3, PTGIS, RAPGEF2, RB1, RPN2, RRAGC, RREB1, RTL8C, RYBP, S100A7, S100A8, S100A9, SAV1, SCGB1D2, SCGB2A2, SCPEP1, SEC14L1, SELENOP, SERPINA1, SERPINA3, SERPINB4,
SERPINB5, SERPINB9, SF3A2, SH3BGRL, SHTN1, SLC16A1, SLC2A3, SLC39A6, SLPI, SMAD7, SMARCA5, SOCS1, SOWAHC, SPON2, SPRR1B, SPRR3, SSX1, STK26, TACSTD2, TGFB1, THBS2, THEMIS2, TMEM140, TMEM185B, TNC,
TNFSF10, TPBG, TPD52, TPM4, TPP1, TRAM1, TRIM29, TSC22D3, TXNDC9, UCP2, USP25, VOPP1, VPS72, VSNL1, WSB1, ZC3H12A, ZC3H13, ZFP36L2, ZNF217, ZNF43, ZNF589
